# Aire KO mouse GSE2585 sample 272

Organism: Mus musculus
Source: Enrichr library Gene Perturbations from GEO
Set type: genes differentially expressed after knockdown, knockout, mutation or overexpression of the named gene
Resource: http://www.ncbi.nlm.nih.gov/geo/

Up-regulated or higher (319):
Hdac5, Anxa2, Bcl3, Rhou, Map2k3, Pnp, Ptpn13, Rnh1, Fam107b, Pi4k2a, Osbpl5, Gnas, Ewsr1, Litaf, Eef2, S100a10, Pptc7, Ifi202b, Serpinb2, Mt2, Ppp2r1a, Tiparp, Rgl2, Cldn7, Slc25a25,
Sphk1, Eif1, Qars1, Ubb, Myl1, Rpl19, Igkv6-23, Bsg, Pth, Spint1, Unc45a, Cog6, Col6a1, F11r, Rps18-ps6, Wfdc2, Hbs1l, Sidt2, Polr2m, Fhl2, Lgals3, Klhl21, Btg2, Lima1, Arl2bp,
Ctnnd1, App, Rps27rt, Ralgds, Gm10845, Ldha, Pigr, Ccnl2, Gadd45b, Cd99, Sfr1, Isoc1, Ndufv1, Osmr, Rtn4, Atp6v1b2, Rap1gap, Tacstd2, Plat, Tmem176a, Irf9, Srsf2, Alas1, Pim3, Stk40,
Ahnak, Sox4, Grina, Sertad1, Hmox1, Flnb, Sgk1, Sprr1a, Cdkn1a, Ubap1, Cd74, Cox7c, Igf2, Rela, Icam1, Igf2bp2, Ifi27, Dcn, Rmnd5a, Cp, Eif5, Nfe2l2, Noct, Epha2, Myadm,
Rfng, Krt6a, Cebpb, Map7d1, Rps5, Cxcl2, Tgif1, Krt18, D17H6S56E-5, Nfkbia, Plac8, Col7a1, Lamc2, Eef1a1, Col4a2, Klf10, Wsb1, Svil, Krt17, Ybx1, Eif3g, Hspb8, Sqstm1, Chil3, Glmp,
Sec16a, Anxa6, Gnb3, Oaz1-ps, Cyth2, Ltf, Junb, Sar1a, Capns1, Snrpb, Sptan1, Igfbp3, Shroom3, Acot9, Cdcp1, Ndrg1, Gsn, Rps16-ps2, Atp6v0e2, Mfge8, Cish, Rac1, Errfi1, Hes1, Tuba1a,
Slc12a2, Emp1, Tpt1, Muc1, Col6a2, Gnb2, Rab20, Cdkn1c, Mef2d, Anxa1, Igkv4-68, Ero1b, Pdk4, Gsto1, Hdlbp, Mprip, Cldn4, Txnrd1, Ighg1, Sat1, Midn, Mt1, Serp1, Bcl10, Tuft1,
Actr3, Nherf1, Rpl8, S100a6, Casp4, Nfkb1, Sbds, Vps37c, Eif4g2, Syf2, Plp2, Vcl, Lamp1, Thrap3, Lyz2, Slc66a2, Lmna, Papss1, Clic4, Eno1b, Psme4, Foxa1, Pabpc1, Gnai3, Rpl13,
Ets2, Pkm, Rps3, Rps3a1, Rbms1, Aopep, Sprr2e, Tmem43, Tmem176b, Csnk1d, Msln, Rps28, Myl12b, Cebpd, Gadd45a, Brox, F3, Zfp703, Tor1aip2, Plet1, Gsk3a, Ppl, Rack1, Twsg1, Myl12a,
Meg3, Nupr1, Ell, Reg3g, Rpl3, Gpi1, Ppp1r15b, Ppp1r15a, ADSS, Eya2, Alox12e, Zfp36, Selenbp2, Ubp1, Plk3, Ezr, Aamp, Hspa9, Actc1, Cd14, Ly6e, Plaur, Ier3, Basp1, Tuba1c,
Kcnk1, Alox15, Dvl1, Cyp2f2, Pttg1ip, Rpl28, Acta1, Chga, Klf5, Krt8, Hnrnpm, Xpo6, Surf4, Zwint, Erdr1x, Rars1, Tagln2, Arf1, AIM1, Usp34, Nrep, Fosl1, Dennd2b, Rnf19b, Atf4,
Etf1, Cstb, Gspt1, Ccng2, Hsp90ab1, Cd164, Clu, Ces1d, Elf3, Adam8, Prkcd, Atp6v0c, Stat3, Pim1, Fosb, Rpl34, Anapc5, Rnase4, Rragc, Ccl25, Plk2, Srrt, Sfn, Arpc2, Mycbp2,
Krt19, Rnf4, Sprr2b, Dnaaf10, Itgb1, Clk1, Tpm1, Cnot1, Ankrd28, Gstm1, Ywhaz, Cd9, Crip2, Irf6, Arl6ip5, Pkp2, Rnf10, Eif2s3y, Ptms

Down-regulated or lower (281):
2610042L04Rik, Ablim1, Abracl, Acta2, Actg1, Actn1, Adm, AI506816, Akirin2, Amot, Anp32b, Anxa4, Apex1, Apoe, Arglu1, Arpc3, Atf3, Atp1b3, Atp5mk, Atp5pf, Atp6v1g1, B2m, BC004004, Birc2, C3,
Cavin3, Ccl21a, Ccl22, Ccl5, Ccn1, Ccn2, Cct4, Cd24a, Cd59a, Cdk8, Ch25h, Chuk, Clca1, Cnn2, Cnn3, Cox6c, Cpsf3, Cpxm1, Cst3, Ctnnb1, Ctps1, Ctsl, Ctss, Cxcl10, Cxcl9,
Cyfip1, Dbnl, Ddit4, Ddx17, Ddx5, Ddx51, Dipk2a, Dnaja1, Dnajb1, Dnajb4, Dock9, Dstn, Efs, Egr1, Egr2, Eif2s3x, Eif4a2, Faap20, Fabp5, Fam120a, Fam13b, Fam98a, Fezf2, Fmo1, Fos,
Fscn1, Fth1, Gadd45g, Gas1, Gas5, Gbp3, Gbp7, Gja1, Gm11353, Gm11847, GM19558, Gm6570, Gnai2, Gng5, Gpx3, H2-Aa, H2-Ab1, H2-Eb1, H2-K1, H2-L, H2-M3, H2-Q7, H2-T11-ps, H2-T22, H2az1,
H3f3b, Hif1a, Hmgb3, Hmgn1, Hnrnpa2b1, Hp1bp3, Hpgd, Hsp90aa1, Hsp90b1, Hspa1a, Hspa1b, Hspa5, Hspa8, Hspe1, Hsph1, Htra1, Id1, Id2, Ier2, Ifi211, Ifi35, Ifi47, Ifit2, Ifitm3, Ifrd1,
Igh-VJ558, Ighg, Ighg2b, Ighv1-74, Igkc, Igkv4-91, Igkv6-15, Iglc2, Iigp1, Itm2b, Ivns1abp, Jchain, Jun, Klf2, Klf4, Lasp1, Lims1, LOC433053, LOC67527, Lsm3, Ly6a, Ly6c1, Macf1, Marcks, Matr3,
Mdk, Mff, Mgp, Morf4l1, Msn, Mx1, Mx2, Nav2, Ndufa5, Ndufb5, Nf2, Nfkbiz, Nhp2, Nipsnap2, Npm1, Nucleolin, Ociad1, Otud4, Parp2, Paxbp1, Pcbp1, Pepd, Pgrmc1, Pisd, Ppia,
Ppp1cc, Prnp, Prpf38b, Psma3, Psma6, Psmb10, Psmb8, Psmb9, Psmc2, Psmc6, Ptger4, Ptges3, Pthlh, Ptma, Ptp4a1, R3hdm1, Rab18, Ramac, Rbbp7, Rdx, Rflnb, Rgs2, Rgs3, Rnf181, Rnpepl1,
Romo1, Rpl10, Rpl18, Rpl21, Rpl41, Rpl5, Rpl7, Rpl7a, Rplp0, Rplp1, Rps10, Rps11, Rps19, Rps2, Rps24, Rps27a, Rps6, Rsad2, Rsrp1, Rxrb, Scd2, Sdhb, Selenof, Serpina3g, Skap2,
Ski, Slc20a1, Slc25a4, Slco5a1, Smad1, Smc4, Snai2, Snrnp25, Snrpe, Snx3, Socs2, Socs3, Sod1, Spg21, Srsf11, Srsf3, Srsf9, Ss18, Ssrp1, Stat1, Stx4a, Stx7, Sumo3, Tap2, Tgtp1,
Thbs1, Timp3, Tmem119, Tmem123, Tmem234, Tmsb4x, Tomm7, Tpm3, Tpm4, Trgv2, Trgv3, Tsc22d1, Tubb3, Tubb5, Txn1, Txndc16, Txnip, U2af2, Ubd, Ube2r2, Upf3b, Uqcrb, Uqcrq, Usp18, Vmp1,
Wbp1l, Wfdc18, Zfp36l1, Zfr, Zranb2, Zzz3

Study: GSE2585
